Organism: Homo sapiens
Source: Enrichr library RummaGEO DrugPerturbations 2025
Set type: genes differentially expressed after treatment with a drug or compound
Resource: https://rummageo.com/

Up-regulated or higher (534):
AAK1, ABAT, ABCA13, ABCC10, ACBD7, ACTR10, ACVR1, ADAM10, ADAMTS5, ADGRB1, ADGRG1, AKAP6, AKR1E2, ALCAM, ALPL, ANGPTL2, ANK1, ANK2, ANTXR2, ANXA1, ANXA4, AOX1, AP5M1, APOH, APOL1,
ARHGAP20, ARHGAP28, ARHGAP5, ARL2BP, ARSA, AS3MT, ATL1, ATP6AP2, B2M, B3GNT9, B4GALT1, BCL2L13, BCL2L2, BCOR, BDKRB2, BLOC1S5, BMP1, BPHL, BRINP1, BTBD6, BTN3A2, C1GALT1, C1orf116, C4orf33, C5,
C6orf132, C8orf48, CACNA2D3, CADPS2, CALU, CAMK2D, CAMSAP1, CARD16, CASK, CASQ2, CAV1, CAV2, CBLN3, CCDC71L, CCDC74A, CCDC74B, CD40, CDAN1, CDC42BPG, CDH2, CDK14, CDK6, CDPF1, CEACAM1, CERT1,
CES2, CFAP251, CFAP46, CFH, CFLAR, CHD3, CHD8, CHST10, CHST2, CHST3, CHSY3, CLASP1, CLEC11A, CMKLR2, CNNM1, CNRIP1, CNTN5, CNTNAP3, COBLL1, COCH, COL4A6, COPZ2, CORO2A, CPA6, CPNE1,
CPXM2, CROT, CSRP1, CTNNA1, CTSA, CTSS, CTTNBP2, CXCR4, CYB5B, CYB5R1, CYP39A1, DAAM1, DAPK1, DCUN1D3, DDX3Y, DDX60, DENND5A, DHDDS, DHRS1, DIP2C, DKK2, DLX6, DMRTA2, DMXL2, DNAL1,
DPY19L1, DRD1, DSCAML1, DSG2, DSN1, DST, DTX3, DTX3L, DUOX1, DUSP8, DYNLT3, ECHDC3, EEF1A2, EHD2, EIF1AY, EIF4E3, EML1, EP300, EPB41L1, EPHA3, EPS8L2, ERAP1, ERAP2, ERBB2, EVC2,
EXOC4, EXOC6B, EYA2, FAM171A1, FAM50A, FAT1, FBLN7, FBXL5, FBXL7, FBXW10B, FGF5, FGFR2, FIGN, FOCAD, FRMD6, FUT3, FXYD6-FXYD2, FZD5, FZR1, GANC, GAS2L2, GATA4, GBP4, GCC1, GCNT4,
GFOD1, GGCX, GGTLC2, GLS2, GNPTG, GOLGA8K, GPR107, GPR27, GPSM1, GSKIP, GSPT2, GSTT1, GSTT2B, GTF2IRD1, GUCA2A, GUSB, GYG2, H2AC19, H4C15, HAP1, HAUS4, HCN4, HEATR5A, HECTD1, HECW2,
HERC6, HERPUD2, HEXB, HLA-A, HLA-B, HLA-C, HLA-DRA, HLA-E, HLA-F, HNF1B, HOMEZ, HOXB13, HOXD1, HOXD11, HOXD4, HPN, HSD17B4, HSD3B7, HTR3A, HUNK, HUWE1, ID1, ID4, IFI16, IFI27L1,
IFIH1, IFIT1, IFNGR1, IGFBP7, IL34, ILK, INTS6L, IQCE, IQSEC2, IRF7, IRX1, IRX2, ISL1, ITLN1, IVL, JAK1, KBTBD12, KCNA2, KCNG1, KCNK6, KCNQ3, KCTD12, KDM6A, KIAA0040, KIF12,
KIF21B, KIF26A, KIFAP3, KITLG, KLHDC7A, KLHL22, KLK10, KLRF1, KRCC1, KRT14, KRTAP5-1, LAMB3, LAMC1, LFNG, LGALS3, LGALS9, LGMN, LIMS1, LINGO1, LRRC3, LRRTM1, LZTS1, MAMDC2, MAP10, MAP3K9,
MAPK8IP2, MAPRE2, MBIP, MCC, MED15, MERTK, MFSD6L, MICA, MICAL3, MICALL2, MID1IP1, MKX, MMP24OS, MMP9, MOCS1, MPG, MPZL1, MSX2, MYCN, MYH10, MYO1B, MYO1E, MYO5A, MYOCD, MYOM2,
MZF1, NAA30, NALF2, NAV3, NCMAP, NCOA7, NCSTN, NECTIN3, NEK11, NEO1, NETO1, NFKBIZ, NGRN, NHLRC1, NIBAN1, NID1, NIPA1, NIPAL3, NKX2-1, NOMO3, NOP9, NPBWR2, NR1D1, NRCAM, NRSN2,
NSMCE3, NXN, OLFM1, OSBPL7, P4HB, PARP11, PARP14, PARP2, PARP9, PCDH7, PCDHGA3, PCDHGA6, PDE1C, PDE5A, PEG3, PFKFB3, PGBD5, PGCKA1, PHETA2, PHKB, PHYHIPL, PI4KA, PIGN, PLCXD3, PLEKHS1,
PLS3, PLXNA2, PMP22, PNPLA2, POLK, POLR2M, POMC, POMT1, PPBP, PPFIBP2, PPP1R13B, PPP1R16B, PPP3CA, PPP4R4, PROCR, PRODH, PRSS8, PSMA7, PSMB9, PTGS2, PTK6, PTPN14, PTPRT, RAB11FIP5, RAB14,
RAB3GAP1, RAB9B, RABGGTA, RASGRF2, RASSF10, RASSF6, RBPMS, REL, RHBDL2, RIOK3, RMDN3, RNF138, RNF141, RNF175, RNF43, RPS4Y1, RSAD2, RTL5, RUNX3, SAMD9, SAMD9L, SCN1B, SEC14L2, SEC23A, SECTM1,
SELENBP1, SEPTIN8, SERINC2, SERPINE1, SFMBT2, SFT2D2, SGCB, SGCE, SGSH, SH3BGRL, SHROOM3, SIDT1, SLC12A4, SLC15A2, SLC1A4, SLC31A1, SLC38A1, SLFN13, SLFN5, SMAD6, SMIM10L2B, SMPD1, SNAI2, SND1, SNRPN,
SNTA1, SNTB2, SNX19, SNX6, SOCS1, SORL1, SOS2, SOX11, SPINK1, SPINT1, SPMIP4, SPPL2A, SRPK2, STAM2, STARD5, STAT1, STAT3, STAT4, STEAP2, STING1, STOM, STS, STYX, SUCO, SYT16,
SYTL2, TACC1, TANC1, TAPBP, TBC1D13, TBC1D25, TBL1Y, TBX3, TCEA3, TCF7L1, TCHH, TCP11L1, TDO2, TEK, TENM3, TENT5A, THBD, THBS1, TINF2, TMEM179, TMEM200B, TMEM248, TMPRSS11E, TNFAIP1, TNFAIP8,
TNFSF10, TNRC6C, TOGARAM1, TOM1L2, TOR1AIP1, TOX4, TP53I11, TPPP, TRIM16, TRIM21, TRIM4, TRIM5, TRIM6-TRIM34, TRIP11, TRPV4, TRPV5, TSC22D3, TSPAN8, TTC21B, TTC9, TTLL11, TUB, TXNDC16, UBE2H, UBE2M,
UBQLNL, UBR1, UBR3, UGGT1, USP18, USP47, USP9X, UTY, VASN, VPS18, VPS35L, VPS9D1, VWA2, VWA5A, VWA7, WIPF1, WNT10A, XKR7, YIPF3, ZBED2, ZBP1, ZFAND5, ZFY, ZG16B, ZIK1,
ZNF135, ZNF275, ZNF454, ZNF462, ZNF528, ZNF618, ZNF70, ZNFX1, ZPLD1

Down-regulated or lower (858):
PLTP, ZZZ3, RARS1, IFT57, PALS2, NEK4, STT3B, PPIH, CYP27C1, TPD52L1, UBE2E1, KDELR1, RPIA, UTP14A, NAA20, ECSIT, DFFA, RTL8A, SUDS3, UCK2, MED26, NAA25, ARHGEF1, CCDC124, RPS21,
FASTKD5, HSF2, FAM131C, CCT4, ALDH16A1, LDHB, COX7C, TTLL12, DYNLL1, UBXN1, SNU13, ATG7, PCBD1, RPS23, NIPSNAP2, EIPR1, ATP1A4, LRRC8B, LRRC8E, PAX8, CSNK2A2, TSEN2, ASPHD1, ADGRL1, DCAF13,
RPS9, MRPS26, ZNF257, AGPAT5, SLIRP, POLR1D, PARVB, SLC45A3, CTNNB1, CCDC12, SENP2, IMMT, CPNE3, CHCHD4, LARS2, NUDT5, CDC42EP2, ARL2, SHMT2, MCCC2, DGKG, UBE3C, RPS10, RPL18A, SFMBT1,
CLNS1A, DNAJB12, PRR7, BAZ2A, MTA2, LYRM1, XPO7, PSMB1, UGT8, RPS28, SWSAP1, NADK, SMARCC1, SAR1A, FBXO41, EBPL, FABP5, CTDSPL, BRI3BP, RNASEH2C, MAPKAPK3, TUSC2, TRIM44, CEBPB, SOX12,
CDC37, PUS1, HSP90AA1, CLDN7, RPL37, FAM174B, NHP2, MOCOS, EEF1A1, RPL15, RBM15B, PTPN11, RPS18, CYB5A, HEATR1, TSPYL1, FXYD5, PPARG, RIPK4, TIMM21, ST6GALNAC4, AFG3L2, SIM2, PGAM5, PRPF38B,
MAGEA2B, VPS51, FBXL6, COLEC12, MAPK13, MRPS5, UQCRH, WDR74, EML6, POP5, RNASE3, SVEP1, TFAM, EXOSC7, TMLHE, EIF4B, DCP1A, RPL36A-HNRNPH2, PANK2, RPS19, CSDE1, KIAA1549L, PDHB, RPP25, MAGEA12,
M1AP, MAGEB16, CLUH, APPL1, ARL17B, LETM1, FKBP2, FKBP1A, DCUN1D5, NCCRP1, RPS20, EIF2B5, CHCHD10, ACY1, SF3B3, FBXO27, MRPS35, GALNT6, WDR6, CCT6A, MAN1A1, GTPBP3, IARS2, MYEOV, ATP5PB,
FRG1, CDC123, SUMF2, CHRAC1, RPL28, TMEM120B, NOG, VEGFB, ZBTB35, ALG8, FBXO45, EIF4EBP1, DCAF8L2, COA7, MAGEA3, INTS8, LIMD1, KIAA1143, ACOX2, ZSCAN5A, KRTAP11-1, CSAG1, TPT1, PLAU, GALNT15,
TNNT1, C1QBP, UBR5, CHCHD2, GLYCTK, UTP3, CMTM7, RBMXL1, NR1H3, NUDCD1, HNRNPF, RPL23, ZNF721, RPL36, TMEM115, MAVS, MKRN2, CAND1, EBNA1BP2, LRRC8D, ATP5F1E, DHX33, RPS12, ATP13A1, LAPTM4B,
GRSF1, RACK1, ELOVL1, PLK3, PPIF, LTBR, PLPP2, TASOR, DNAJC19, GHITM, MYO9B, MAP7, PROSER1, ESX1, CPOX, HNRNPR, CACNG6, AMPD2, GTF2H1, TAC4, ERI3, THNSL2, ESD, RAD21, ANKRD28,
POLR2K, DERL1, TAF4B, BRK1, LAS1L, ZNF7, IFT88, MMACHC, MAGEA4, KLC1, IQSEC1, ADAMTS20, NDUFA1, SEC22C, RPL41, SNRPD2, SF3B6, SKI, NOP56, PTK2, DMRTA1, RER1, NLRP2, CFAP36, SDHB,
RPS27, CSAG3, CISD1, LSM3, PRNP, MSL3B, DHX30, NPIPA2, ERRFI1, COX7A2L, DMKN, SETD5, DPH3, SPART, P2RX5, WASHC5, TRMT10C, DVL3, PRDX5, LRP12, ABHD10, TRIM33, GRIN2D, IGF2BP2, PTPN20,
GNL2, ING1, PATZ1, TEX15, RBIS, HTR1D, ATP5MC3, RPL21, CUL3, RPL13A, SLC6A8, STRIP1, SRMS, SFXN4, SRFBP1, SMG9, C1orf174, MRPL45, BCAP31, SAMD1, CUL2, BHLHE41, GNL3L, SETD1A, TXNL4A,
RPS14, RPLP2, TOX2, SLC6A6, HSPE1, KHDC1, VANGL1, PHGDH, CCDC51, THUMPD3, ANAPC7, TMEM69, DAND5, ARHGAP27, GNAI2, ZNF22, OBI1, DCLRE1B, WBP11, HACL2, AGAP1, CNOT10, IP6K1, RPS4X, CMC1,
SPATA13, NRDC, PRMT3, RPL39, ORAI1, TRIM41, CYRIB, CSNK1E, PYCR2, C12orf57, RPL4, CLPB, ASPH, PARG, RPL23A, CERS1, SLC25A3, AHSA1, ARHGEF4, SRSF9, PPT1, MBOAT7, VDAC1, EIF3L, VHL,
PABPC4, PPP2R2C, COX14, TCOF1, ZNF229, NFE2L3, BCAT2, POLR3K, NEURL1, TRMU, NOP16, SLC39A4, NME2, SIN3B, PPP6R1, ISYNA1, PSMD2, TBCB, GART, YARS1, HSPD1, TKT, SLC29A2, HADHA, TWNK,
CDK11A, USP19, RPS27A, PFN2, TFG, ANGPT1, RPP38, TAF4, SIGMAR1, RPL3, ANAPC5, PIH1D1, RPL22L1, SEC24C, TSHZ1, DENND6A, ATN1, RPS15A, QARS1, MRPL47, TOX4, PDHA1, YBX1, SFSWAP, PYDC1,
BRD1, YBX3, QRICH1, TRMT112, RFC5, THG1L, PEBP1, GNAI3, ATP5F1C, RABGGTB, MARK3, RAD18, WDR54, MAF1, KLHL18, ALG3, CDK2AP2, SLC5A6, MSRA, NKRF, FIBP, LOXL1, TRMT61B, PASD1, ABHD14B,
MRPS25, ZNF621, DDX11, GNPDA1, MRPL30, NDUFA3, SCAP, RPL29, NARS2, DLST, NOP53, MTERF3, RRP1B, RPL35A, WDR53, HDAC2, THOC3, PABPC1, FOXO3B, MRPL16, RPF1, COX6A1, POLR3A, UQCRB, RPL27,
RPL17-C18orf32, PHB2, TOMM20, AKT3, CAMK2G, SSBP4, TOMM7, CDC42EP4, DPH5, RASAL1, CDC42BPB, RUVBL1, ARPC4-TTLL3, MTDH, SLC12A7, ESRRA, NOTCH2, AP2M1, EPHX3, CTDP1, RPL36A, EIF3E, EEF2, PUDP, LYPD3,
B4GALT5, PDE12, HENMT1, GTF3A, NDUFB9, CDCA7L, PRPF19, PRSS21, NUP107, PRDX1, ZFP64, RPL32, TOP1MT, DENND2A, RNF220, MECOM, RPL5, CHCHD1, DNM1L, ARIH2, XRN2, GCLM, PSRC1, CRTAP, SULF2,
CCT2, APOC1, MYC, WDR82, CMSS1, NT5DC2, LAMA4, MAPKAPK5, CHERP, ZDHHC3, UTP23, CLMB, AKT1S1, SLITRK1, VGF, DNAJC14, EP400, BNIP1, FSTL5, RPL18, EIF5, IRF3, TSPAN14, RPL38, ATP5F1B,
CPAP, ITGBL1, NEFH, STIP1, SYTL3, NELFCD, ATP6V1C1, RPL11, GRAMD2A, SLPI, MACROD2, NCBP2AS2, SRGN, C8orf74, ELAVL1, VASP, UBAC2, TCF20, GPR158, VDAC2, MUTYH, CNTF, IP6K2, BABAM1, MAGEA6,
AUP1, ADCY6, PPID, PSMD10, EIF3H, DRAM2, MCU, BCAR3, RPS3A, MED8, SLC25A32, CUL4A, COA4, ZNF317, RPL22, MTMR1, AKR1C3, AFAP1L1, CHST11, HKDC1, RPL34, CALHM2, COX6C, FXR1, VIRMA,
GDI2, HPDL, UBL5, MOK, PPP4R3C, TRNT1, AHCYL1, NDUFS6, IMPDH2, ZNF239, RPLP1, DVL1, ATOX1, PPA1, RPL10A, ADGRA3, ENSA, OAF, FAM53C, PRPF38A, PDHX, CALM3, AKT2, NIT2, RAD54L2,
SETD2, TWF2, RPS25, RPS17, BAHD1, NGLY1, HSPA4L, EXTL2, RFT1, OAZ1, TUT1, RPL14, MTIF2, KXD1, PALD1, PAIP1, RPL37A, IPO8, NCBP2, ZNF473, COX7B, DDX51, RPL6, TADA3, TMCC3,
THAP12, SUPV3L1, FKBP4, FCF1, WDR35, MRPS27, MAML1, TMEM205, RPS8, ZBTB12, ARAP3, CZIB, HERC4, ATP6V0A4, GNL3, SELENOI, ANKRD27, SMIM7, SLC25A38, UPF2, MRPS16, MTG2, PRKAR2A, MKKS, EXOSC4,
EEF1G, NHSL3, RAMP1, GGCT, NDUFC2, MAGI1, RPSA, ENTPD6, SEPHS2, DHX34, UBA52, AGO2, GABRE, DOK3, BDH1, DCAF1, SPCS1, ELOF1, GJD3, MAGEA2, EML3, SARS1, CACYBP, WARS2, DNAJB1,
ING5, AGO1, C1GALT1C1, PRMT6, AIFM2, YARS2, SYMPK, SBNO1, MRPS30, ATP6V0B, BAG2, DTD1, CYP11A1, NUP210, NR1H2, CSTB, STAG2, HSF1, TDRD15, HSD3B1, ATXN7L3B, RBMX2, TBX6, SACM1L, TRAPPC3,
SNRPF, MRPL48, RBSN, RPS24, TRIM7, P4HTM, KDM2B, ADAMTS12, AFG2B, ATP5F1A, ELF5, HIGD2A, RPL26, SLC6A17, MYL6B, ZNF300, PFKM, SNRNP35, ATP5PF, AIFM1, LAMTOR5, ALAS1, PIR, PTPMT1, UBE4B,
CNOT3, NDUFS5, ASAP1, RPL30, C6orf15, CHD4, NABP2, RHOA, RAD54B, MYCBP, TSFM, MRPL51, CDCP1, PTGR3, SLC1A6, COPZ1, RNF123, PKN1, LOXL3, PROSER2, SSU72, PHTF1, UBE2F, FBL, POLR3E,
M6PR, BOLA2-SMG1P6, UCHL1, RHOF, AAAS, RPS11, RPS6, RSL24D1, COX7B2, MED13L, SH3BP4, ABCC2, BBS7, TTF2, RPL19, NACA, TMEM43, TOMM70, HDDC2, KLC3, RPL8, PSMA5, AURKAIP1, MKRN3, ZBTB18,
RPS3, TMA7, GALNT17, SH3RF3, SOD1, UBE2E2, POLR2H, CNOT6, MAP2K7, PHF14, GMPS, RPS7, LARP4B, MNS1, COQ8A, MRPL13, PPAN-P2RY11, SUCLA2, EMG1, NPM1, MANSC1, RAPGEF5, FAR2, SF3A3, PRKCQ,
DBNDD2, ACSS1, LTA4H, PGLS, SLC25A6, RNF139, FAM216A, MRPS17, NDUFAF4, ILF3, MRPL44, SLC16A5, PTDSS1, PPP1CC, SCRIB, OLA1, PDCD5, DPH2, TRIAP1, CHD7, MDN1, SEC13, FAM32A, RAD54L, TBPL1,
GFUS, TRAF7, TMBIM6, GATA3, HTATSF1, POMGNT2, COX7A2, RPL7

Set: GSE193258,GSE193259 5 V 12 OSIMERTINIB HUMAN
Study: GSE193258, GSE193259
